Gene list: CRCGN009_HEPG2_24H:L20
Species: Homo sapiens
Database: Harmonizome dataset Carcinogenome Chemical Perturbation Carcinogenicity Signatures
Description: chlorphenamine 20.0 um perturbation at 24 h in HEPG2 (Carcinogenome)
Set type: small molecule perturbation
Association: gene-small molecule perturbation associations by differential expression of gene following small molecule perturbation
Measurement: gene expression by L1000 assay

Increased expression (49):
- ABCC5 (ATP binding cassette subfamily C member 5)
- INPP4B (inositol polyphosphate-4-phosphatase type II B)
- SRC (SRC proto-oncogene, non-receptor tyrosine kinase)
- IKBKE (inhibitor of nuclear factor kappa B kinase subunit epsilon)
- RPL39L (ribosomal protein L39 like)
- DYNLT3 (dynein light chain Tctex-type 3)
- PPARG (peroxisome proliferator activated receptor gamma)
- MAMLD1 (mastermind like domain containing 1)
- ATP11B (ATPase phospholipid transporting 11B (putative))
- MAP7 (microtubule associated protein 7)
- CCL2 (C-C motif chemokine ligand 2)
- MEST (mesoderm specific transcript)
- KCNK1 (potassium two pore domain channel subfamily K member 1)
- MICALL1 (MICAL like 1)
- PRR15L (proline rich 15 like)
- GSTZ1 (glutathione S-transferase zeta 1)
- SFTPB (surfactant protein B)
- PTGS2 (prostaglandin-endoperoxide synthase 2)
- CD40 (CD40 molecule)
- CHEK2 (checkpoint kinase 2)
- PGAP4 (post-GPI attachment to proteins GalNAc transferase 4)
- PCDHB11 (protocadherin beta 11)
- NGF (nerve growth factor)
- CCNA1 (cyclin A1)
- MAST2 (microtubule associated serine/threonine kinase 2)
- APOBEC3C (apolipoprotein B mRNA editing enzyme catalytic subunit 3C)
- PLA2G7 (phospholipase A2 group VII)
- SYNPO2 (synaptopodin 2)
- TBXA2R (thromboxane A2 receptor)
- NUDT9 (nudix hydrolase 9)
- ITGA8 (integrin subunit alpha 8)
- GPRIN2 (G protein regulated inducer of neurite outgrowth 2)
- EPHA3 (EPH receptor A3)
- TRAM2 (translocation associated membrane protein 2)
- CHST5 (carbohydrate sulfotransferase 5)
- UFM1 (ubiquitin fold modifier 1)
- ARL2BP (ARF like GTPase 2 binding protein)
- CCNF (cyclin F)
- LYZL6 (lysozyme like 6)
- SIRT6 (sirtuin 6)
- MADCAM1 (mucosal vascular addressin cell adhesion molecule 1)
- PLAT (plasminogen activator, tissue type)
- RSRC1 (arginine and serine rich coiled-coil 1)
- SH2B2 (SH2B adaptor protein 2)
- SPRED2 (sprouty related EVH1 domain containing 2)
- GNG12 (G protein subunit gamma 12)
- LDAF1 (lipid droplet assembly factor 1)
- ENAH (ENAH actin regulator)
- DAPP1 (dual adaptor of phosphotyrosine and 3-phosphoinositides 1)

Decreased expression (34):
- TARBP1 (tRNA guanosine 2 -O-methyltransferase TARBP1)
- ZDHHC6 (zDHHC palmitoyltransferase 6)
- CDC20 (cell division cycle 20)
- VAT1 (vesicle amine transport 1)
- PCNA (proliferating cell nuclear antigen)
- ITFG1 (integrin alpha FG-GAP repeat containing 1)
- RPS4Y1 (ribosomal protein S4 Y-linked 1)
- TM9SF3 (transmembrane 9 superfamily member 3)
- GNAS (GNAS complex locus)
- PPP2R5E (protein phosphatase 2 regulatory subunit B'epsilon)
- SLC7A5 (solute carrier family 7 member 5)
- DERA (deoxyribose-phosphate aldolase)
- OXA1L (OXA1L mitochondrial inner membrane insertase)
- IDH1 (isocitrate dehydrogenase (NADP(+)) 1)
- ZNF586 (zinc finger protein 586)
- CASP7 (caspase 7)
- CDC25B (cell division cycle 25B)
- CHEK1 (checkpoint kinase 1)
- POLE2 (DNA polymerase epsilon 2, accessory subunit)
- EDEM1 (ER degradation enhancing alpha-mannosidase like protein 1)
- ACAA1 (acetyl-CoA acyltransferase 1)
- GORASP1 (golgi reassembly stacking protein 1)
- ATP6V1D (ATPase H+ transporting V1 subunit D)
- ITGB1BP1 (integrin subunit beta 1 binding protein 1)
- HLA-A (major histocompatibility complex, class I, A)
- SETD3 (SET domain containing 3, actin N3(tau)-histidine methyltransferase)
- SAV1 (salvador family WW domain containing protein 1)
- TWF2 (twinfilin actin binding protein 2)
- HLA-C (major histocompatibility complex, class I, C)
- CAB39 (calcium binding protein 39)
- ASXL2 (ASXL transcriptional regulator 2)
- PRPF4 (pre-mRNA splicing tri-snRNP complex factor PRPF4)
- CFAP20 (cilia and flagella associated protein 20)
- EIPR1 (EARP complex and GARP complex interacting protein 1)
